Organism: Homo sapiens
Source: Enrichr library LINCS L1000 Chem Pert
Set type: genes differentially expressed after treatment with a drug or compound
Resource: https://clue.io/

Up-regulated or higher (5):
ME1 RAB4A CCL5 MAPK13 TSPAN8

Down-regulated or lower (6):
- EXOSC4 (exosome component 4)
- THBS2 (thrombospondin 2)
- MAGEA6 (MAGE family member A6)
- SERPINA1 (serpin family A member 1)
- HLA-DQA1 (major histocompatibility complex, class II, DQ alpha 1)
- MAGEA3 (MAGE family member A3)

Gene list: LJP007 A549 24H-GSK-1059615-0.12
